# AB-04-NN16_0.1uM

Organism: Homo sapiens
Source: Harmonizome dataset NIBR DRUG-seq U2OS MoA Box Gene Expression Profiles
Set type: drug perturbation
Association: gene-drug perturbation associations by differential expression of gene following drug perturbation
Measurement: gene expression by RNA-seq

Dose=0.1uM, N,N'-(((1,1'-((Butane-1,4-diylbis(azanediyl))bis(carbonyl))bis(piperidine-4,1-diyl))bis(azanediyl))bis(iminomethylene))bis(3,5-diamino-6-chloropyrazine-2-carboxamide), Epithelial Sodium Channels (ENaC) Blockers targeting SCNN1A, SCNN1B, SCNN1D, SCNN1G (Novartis, 59291822)

Increased expression (215):
GNAS, CIB1, COX8A, KRT17, CST3, TIMP1, BOP1, SNRPB, HMGA1, IFITM3, PDLIM4, RHOG, MFAP2, UBE2C, SYNGR1, RPL18A, DGAT1, FAAP20, APRT, COX5B, LOC112694756, MAPKAPK2, SCAND1, MCRIP1, IMPDH2,
PLEC, RPL18, RPS27, PHPT1, CSNK2B, CCNI, RABAC1, EXOSC4, SDC4, LGALS1, TMEM147, POLR2M, FKBP2, UBXN6, CRABP2, HSD17B10, PRPF8, ZNRD2, AGPAT2, COMMD4, LSM7, SEC61A1, RPS5, GALK1, NDUFA3,
WDR46, PPIB, TIMM17B, RPL28, HGS, MFSD2B, NDUFB10, ITGA3, STX10, PHLDA2, ROMO1, MCM4, TUFM, NDUFA13, AP2S1, NOC4L, SLC52A2, REEP6, S100A6, UBB, MFGE8, TIMM13, INTS11, PUSL1, RPS19,
PMEPA1, SELENOM, EIF5AL1, EIF3G, NDUFB7, SSNA1, ACOT7, BCAR1, UBXN1, CENPM, MPG, RPL41, ADRM1, IFITM2, KRT14, NAPRT, HYAL2, SSR4, NDUFS7, PDRG1, MVP, MTG1, RPS15, SLC3A2, TPM2,
TMEM258, BCL2L12, DNLZ, GALE, AEBP1, PYCR3, RAPGEF3, MICOS13, PAFAH1B3, CHCHD6, ANXA2, COX6B1, ECI1, ETV4, HSPB1, GPAA1, M6PR, GNG5, PTOV1, PFDN6, LINC02762, POLR2E, LAMTOR1, NF2, KCNN4,
SPNS1, TUBB, NTMT1, SLC29A1, ZYX, TSPAN4, S100A2, ZNF593, KIFC3, LMNA, LMF2, SEMA7A, CSF2, R3HCC1, GTF3C1, WDR13, SHISA5, TGM2, TAGLN, S100A9, C19orf33, VPS28, NDUFA11, CORO7-PAM16, IDH3G,
TSSC4, MRC2, DRC5, RPP21, BOK, TGFB1I1, TRABD, CALR, BRAT1, NDUFA9, KLHDC3, MAGED2, YIF1A, MTLN, SCRN2, RPL36, EIF3C, EFEMP2, FAHD2B, ATP5ME, PLXNB2, YDJC, CDC20, DDX39B, POLR2J,
UPP1, SCO2, MTA3, CCL4L2, FAM50A, SLC67A1, NAA10, CNTNAP5, TMEM109, TMEM132E, TPGS1, HEXA, EIF6, TMEM132A, C1QL1, STK11IP, METTL26, CTDNEP1, NUDT22, B3GAT3, ARL2, FES, NR1H2, CCM2, FIBCD1,
COX6A1, EDF1, PPAN-P2RY11, NOP16, PPM1F, RNASEH1, TBCB, RPL37A, C11orf68, TAF5, IRF8, CCDC85B, BCKDHA, PLPP2, DCTPP1

Decreased expression (343):
SRSF2, CLPTM1L, EEF1A1, OIP5, TPM1, RPS23, MAGEA1, BTG3, NUMB, RPS12, UAP1, CPOX, CFH, DSN1, NUF2, TYMS, VMA12, TPT1, RAN, POLR3E, ERCC3, CUL4B, KNSTRN, PPCS, MAGEA4,
PRDX3, LRRC37B, PCLAF, GFM2, STMN1, FSTL1, STK38, DDIAS, RCAN2, TMEM230, CALM2, NUDT4, TMEM167A, YBX3, COX16, RBBP4, COA4, RXYLT1, PRMT6, MELK, RPS20, ENDOD1, EID1, LDHB, ERBIN,
MAP3K7, MPP7, ACADM, COX14, RPS8, HSPA1A, GLO1, TUBD1, ZNF248, PGK1, FBXO7, LAP3, ELAVL1, CCT6A, RPL11, PSMA1, CSE1L, UGP2, NPM1, TAF7, DHX15, TRA2B, KAT6A, DDX17, NDN,
SYCP2, BUB1B, NFKBIA, MRFAP1, JUND, CALM1, KTN1, SRSF3, TUBB6, BLOC1S6, NBEAL1, BTN3A3, RPL32, ERH, FYTTD1, VMP1, HAX1, MAEA, FN3KRP, HMGN3, CUX1, GLRX5, SMG1, RPL9, SEC11A,
OXCT1, USP46, RPS27A, RHOA, TRAF3IP2, NTAN1, MCM3, SETD2, EIF4G2, ACTR3, TAF9, RRM2, HIF1A, EIF1, PRAME, RAB32, GNPAT, SND1, ARG2, GINS2, MTHFD2, PNRC2, MMS22L, YWHAH, CCNC,
MYO1B, RANBP9, MAPK1, CCNQ, YWHAQ, PPARA, CNOT11, HDGFL3, RAB1A, CISD1, PDIA3, GTF3C6, PPP2CB, SRFBP1, RPL5, PCLO, CDKN3, IDH1, PLCE1, KSR1, CNOT7, FBXO9, NAP1L1, EIF4E, ARPC5,
RCBTB1, ADNP, YWHAG, DDX5, PRKD3, MFAP1, SPRED2, BIRC5, MTREX, HS6ST1, RBM39, COMMD7, PPA1, GLS2, CCDC6, NDUFA1, RPS4X, PHLDA1, CCDC90B, CHCHD1, RPS3A, PPP1CC, ALDH9A1, RPS6, RPL6,
ISCU, TMOD3, HGSNAT, SMIM12, ORC4, XPO1, TMEM123, EI24, CCNL2, ESCO2, FOXM1, LAMC2, RPL27A, NAB1, SUMO2, PTGES3, PIK3R4, GNE, RMP64, PLK2, VDAC2, FIP1L1, WNT5A, RHNO1, CLNS1A,
CYB5A, STAU2, PFKFB2, SNAP47, OLA1, RHOBTB3, ASDURF, RAB11FIP1, PIF1, TPGS2, NSA2, GNPTAB, ANAPC13, RFK, SRSF9, RPS17, SFXN1, AVL9, LTV1, MTHFR, SCHIP1, PDHX, WEE1, TMEM98, DEPDC1B,
PHF12, NDUFS2, ARMC1, VAMP7, MRPS33, ATP5F1B, SEPTIN11, CAPN2, KIF5B, SUCLG2, NR2F2, HERC2, CCDC50, ARMH3, CDC6, MPLKIP, SFRP1, NPTN, UBE2V2, ZNF655, NSMCE4A, FTH1, ZNF652, CMPK1, AMN1,
NSMCE3, CDKN2D, CRLF3, RPL4, EMP1, DENND5B, USP37, SDC2, LPIN1, PYROXD2, MATR3, COPS4, TIMM9, BTG2, LSM1, TRIM58, NUSAP1, MRPL37, TVP23C-CDRT4, TARDBP, CAV1, HCFC1, HNRNPLL, STYXL1, ZDHHC13,
CAP1, PHYH, RNF11, CYFIP1, CNIH1, PYURF, MAP2K1, CITED2, ZPR1, RSBN1L, RBM3, CACUL1, CZIB, RPS13, LDHA, CDKN2C, PALLD, TSC22D1, MPZL1, RGS7, MASTL, ADA, SMIM15, TRAM1, EIF1AX,
HACD3, CBX3, PPIL1, TOMM7, WBP11, SRSF10, RAD23B, OXR1, PRIM2, CYSTM1, CFAP58, BBC3, ID3, DERL2, MIER1, TBL1XR1, IRF2BP2, ASXL2, SLC25A13, MRGBP, RNASE7, BAG5, MSMO1, EIF5, ANKRD50,
PDPK1, SAMD8, KATNBL1, CMAS, ANKIB1, NPC2, RNF34, RHOT1, TIGD6, GNA13, NDUFAB1, GOLT1A, PPIL3, FAM20C, MAB21L4, TPRG1L, WRNIP1, TM7SF3

Link: https://pubchem.ncbi.nlm.nih.gov/compound/59291822
